Gene list: AA-15-HO31_10uM
Species: Homo sapiens
Database: Harmonizome dataset NIBR DRUG-seq U2OS MoA Box Gene Expression Profiles
Description: Dose=10uM, Batimastat, Angiogenesis Inhibitors;Matrix Metalloproteinase Inhibitors targeting FCER2, MMP14, MMP16, MMP11, FCER1A, MS4A2, MMP15, MMP17, MMP19, MMP23A, MMP20, MS4A7, MMP27, MMP28, MMP21 (Novartis, 5362422)
Link: https://pubchem.ncbi.nlm.nih.gov/compound/5362422
Set type: drug perturbation
Association: gene-drug perturbation associations by differential expression of gene following drug perturbation
Measurement: gene expression by RNA-seq

Increased expression (130):
- ATP6V0B (ATPase H+ transporting V0 subunit b)
- EIF4EBP1 (eukaryotic translation initiation factor 4E binding protein 1)
- SAA2 (serum amyloid A2)
- RPS5 (ribosomal protein S5)
- RPL18A (ribosomal protein L18a)
- HDAC5 (histone deacetylase 5)
- RACK1 (receptor for activated C kinase 1)
- RPL28 (ribosomal protein L28)
- RPLP1 (ribosomal protein lateral stalk subunit P1)
- RPS19 (ribosomal protein S19)
- ITGB5 (integrin subunit beta 5)
- RPL13A (ribosomal protein L13a)
- MMP9 (matrix metallopeptidase 9)
- RPL18 (ribosomal protein L18)
- MRPL13 (mitochondrial ribosomal protein L13)
- TIMP1 (TIMP metallopeptidase inhibitor 1)
- SSR4 (signal sequence receptor subunit 4)
- GUK1 (guanylate kinase 1)
- HMGA1 (high mobility group AT-hook 1)
- SELENOM (selenoprotein M)
- KISS1 (KiSS-1 metastasis suppressor)
- RPL8 (ribosomal protein L8)
- RPS9 (ribosomal protein S9)
- FAU (FAU ubiquitin like and ribosomal protein S30 fusion)
- RPL15 (ribosomal protein L15)
- ID3 (inhibitor of DNA binding 3)
- SQSTM1 (sequestosome 1)
- NNMT (nicotinamide N-methyltransferase)
- RPS15 (ribosomal protein S15)
- RPLP2 (ribosomal protein lateral stalk subunit P2)
- SERF2 (small EDRK-rich factor 2)
- RPL36 (ribosomal protein L36)
- TNIP1 (TNFAIP3 interacting protein 1)
- SCG5 (secretogranin V)
- RPS11 (ribosomal protein S11)
- UBA52 (ubiquitin A-52 residue ribosomal protein fusion product 1)
- PHPT1 (phosphohistidine phosphatase 1)
- RPL38 (ribosomal protein L38)
- SLC3A2 (solute carrier family 3 member 2)
- COX6B1 (cytochrome c oxidase subunit 6B1)
- APOBEC3B (apolipoprotein B mRNA editing enzyme catalytic subunit 3B)
- RPS18 (ribosomal protein S18)
- RPL10A (ribosomal protein L10a)
- TMEM160 (transmembrane protein 160)
- ITPA (inosine triphosphatase)
- PFDN5 (prefoldin subunit 5)
- RPS13 (ribosomal protein S13)
- RPS10 (ribosomal protein S10)
- IL32 (interleukin 32)
- PSMG3 (proteasome assembly chaperone 3)
- RPS17 (ribosomal protein S17)
- TRAF1 (TNF receptor associated factor 1)
- EEF1D (eukaryotic translation elongation factor 1 delta)
- RELB (RELB proto-oncogene, NF-kB subunit)
- ETNK2 (ethanolamine kinase 2)
- RPL35 (ribosomal protein L35)
- DUS1L (dihydrouridine synthase 1 like)
- RPS3 (ribosomal protein S3)
- GSTP1 (glutathione S-transferase pi 1)
- RPL35A (ribosomal protein L35a)
- C12orf57 (chromosome 12 open reading frame 57)
- NOP53 (NOP53 ribosome biogenesis factor)
- BEX2 (brain expressed X-linked 2)
- COX4I1 (cytochrome c oxidase subunit 4I1)
- RPL19 (ribosomal protein L19)
- RPL31 (ribosomal protein L31)
- RPS16 (ribosomal protein S16)
- RPS21 (ribosomal protein S21)
- IFITM3 (interferon induced transmembrane protein 3)
- RPL30 (ribosomal protein L30)
- CIB1 (calcium and integrin binding 1)
- NDUFA11 (NADH:ubiquinone oxidoreductase subunit A11)
- LTB (lymphotoxin beta)
- RNASEK (ribonuclease K)
- SAA4 (serum amyloid A4, constitutive)
- MYL2 (myosin light chain 2)
- UBC (ubiquitin C)
- NPC2 (NPC intracellular cholesterol transporter 2)
- ELOB (elongin B)
- RPS2 (ribosomal protein S2)
- FBL (fibrillarin rRNA 2'-O-methyltransferase)
- MT2A (metallothionein 2A)
- S100A9 (S100 calcium binding protein A9)
- CSNK2B (casein kinase 2 beta)
- SCAND1 (SCAN domain containing 1)
- CCDC85B (coiled-coil domain containing 85B)
- MZT2A (mitotic spindle organizing protein 2A)
- RPL23 (ribosomal protein L23)
- TMEM205 (transmembrane protein 205)
- GADD45GIP1 (GADD45G interacting protein 1)
- MZT2B (mitotic spindle organizing protein 2B)
- RPL32 (ribosomal protein L32)
- ARPC1B (actin related protein 2/3 complex subunit 1B)
- RPL27A (ribosomal protein L27a)
- ZNHIT1 (zinc finger HIT-type containing 1)
- RPS28 (ribosomal protein S28)
- TNFRSF12A (TNF receptor superfamily member 12A)
- IFITM2 (interferon induced transmembrane protein 2)
- RPL37 (ribosomal protein L37)
- SLC25A6 (solute carrier family 25 member 6)
- RPL7A (ribosomal protein L7a)
- METRN (meteorin, glial cell differentiation regulator)
- TGM2 (transglutaminase 2)
- FIS1 (fission, mitochondrial 1)
- CRB3 (crumbs cell polarity complex component 3)
- IGFBP7 (insulin like growth factor binding protein 7)
- SLC25A39 (solute carrier family 25 member 39)
- RPS27 (ribosomal protein S27)
- TMEM208 (transmembrane protein 208)
- MT1H (metallothionein 1H)
- GDF15 (growth differentiation factor 15)
- ZNRD2 (zinc ribbon domain containing 2)
- MYDGF (myeloid derived growth factor)
- GPX4 (glutathione peroxidase 4)
- BIRC3 (baculoviral IAP repeat containing 3)
- HGS (hepatocyte growth factor-regulated tyrosine kinase substrate)
- CCL3 (C-C motif chemokine ligand 3)
- BLVRB (biliverdin reductase B)
- UQCR11 (ubiquinol-cytochrome c reductase, complex III subunit XI)
- DPM3 (dolichyl-phosphate mannosyltransferase subunit 3, regulatory)
- ERGIC3 (ERGIC and golgi 3)
- PCK2 (phosphoenolpyruvate carboxykinase 2, mitochondrial)
- TIMM17B (translocase of inner mitochondrial membrane 17B)
- MRPL41 (mitochondrial ribosomal protein L41)
- RPL29 (ribosomal protein L29)
- JSRP1 (junctional sarcoplasmic reticulum protein 1)
- DDIT3 (DNA damage inducible transcript 3)
- RPL3 (ribosomal protein L3)
- TRIP6 (thyroid hormone receptor interactor 6)
- COX5B (cytochrome c oxidase subunit 5B)

Decreased expression (70):
TMSB4X, REXO2, S100A10, KRT17, CPA4, TPM1, PGK1, JPT1, RAB7B, HNRNPA2B1, NEFL, HSPB1, FSCN1, KRT80, CALM1, FHL2, MAGED1, GLS2, TPI1, LRRC37B, SPARC, ELAVL1, KRT75, DNAJB1, SNAPC1,
TAGLN, TUBB6, CNN3, ADGRG1, KRT81, MARCKSL1, YBX1, NR2F2, CNN1, MYL6, WNT11, S100A2, TARDBP, HEXIM2, NF2, PLEKHG4B, POTEF, CALB2, CAVIN1, BZW1, ANKRD13A, EDN2, RBM3, AP3S1, ID2,
CLDN4, HRCT1, CYCS, C12orf75, PDLIM1, PFDN1, HNRNPDL, METRNL, DNMT3B, KLK6, KRT8, MAGEB2, HNRNPC, ANXA2, GSN, TIMP3, SUMO2, NTAN1, HSDL2, PHLDA1
